# paclitaxel-5320

Organism: Homo sapiens
Source: Harmonizome dataset CMAP Signatures of Differentially Expressed Genes for Small Molecules
Set type: small molecule perturbation
Association: gene-small molecule associations by differential expression of gene following small molecule perturbation
Measurement: gene expression by microarray

Increased expression (99):
OPRPN, TLE4, ZNF165, PITX1, SUPT3H, COL5A1, TMF1, COMT, CLCF1, ATP11A, FHL1, DOCK5, SLC7A11, EIF4A1, RBPMS, ADGRG1, IFITM1, CEACAM6, DUSP4, CNTNAP2, ALDH4A1, MXD3, ZFP36L2, FCF1, SPRR2B,
ERN2, LZTR1, ATN1, CHMP6, MTCL2, FZD7, NUP214, HIGD2A, NPIPB15, SUPT6H, CLEC11A, BAHCC1, LPP, MMP9, HNMT, LILRB2, RTL10, ATP9A, AHDC1, CLTA, TBC1D1, TAOK2, NRGN, LOC399491, APOM,
DSCAM, BCL2A1, GMEB2, AAGAB, EML3, ADAP1, RELB, CENPO, SIN3B, CLCN7, SLC12A5, TRIM33, BRINP3, GRK6, HAUS5, BTRC, KLF4, TROAP, ITSN1, ASPH, IFT140, ESR1, FADS3, INSIG1, INPP5K,
PTK6, PHC1, PDAP1, S100A9, SF3A2, MAST2, ZYX, DRD1, VAX2, ARNT, NFKBIB, PATZ1, RALGPS2, GDF11, ALPK1, TLE3, GSTA4, TDRD3, SHMT2, LRRC23, MARK4, TRIM25, PDE4DIP, KDM6A

Decreased expression (97):
- ABT1 (activator of basal transcription 1)
- ADCY6 (adenylate cyclase 6)
- AGBL5 (AGBL carboxypeptidase 5)
- ANKFY1 (ankyrin repeat and FYVE domain containing 1)
- AP3M2 (adaptor related protein complex 3 subunit mu 2)
- ARID3A (AT-rich interaction domain 3A)
- ARRB2 (arrestin beta 2)
- ASAP1 (ArfGAP with SH3 domain, ankyrin repeat and PH domain 1)
- ASPSCR1 (ASPSCR1 tether for SLC2A4, UBX domain containing)
- ATG16L1 (autophagy related 16 like 1)
- ATG7 (autophagy related 7)
- BCL11B (BCL11 transcription factor B)
- BMAL2 (basic helix-loop-helix ARNT like 2)
- C11orf68 (chromosome 11 open reading frame 68)
- CCDC15 (coiled-coil domain containing 15)
- CCNE1 (cyclin E1)
- CCNE2 (cyclin E2)
- CCZ1B (CCZ1B vacuolar protein trafficking and biogenesis associated)
- CHST10 (carbohydrate sulfotransferase 10)
- DNAJB2 (DnaJ heat shock protein family (Hsp40) member B2)
- EEF2KMT (eukaryotic elongation factor 2 lysine methyltransferase)
- EXOC5 (exocyst complex component 5)
- FLVCR2 (FLVCR choline and putative heme transporter 2)
- GDAP1 (ganglioside induced differentiation associated protein 1)
- GMEB1 (glucocorticoid modulatory element binding protein 1)
- H2AC14 (H2A clustered histone 14)
- H2AC17 (H2A clustered histone 17)
- H2AC6 (H2A clustered histone 6)
- H2AJ (H2A.J histone)
- H3C8 (H3 clustered histone 8)
- IER3IP1 (immediate early response 3 interacting protein 1)
- IFT20 (intraflagellar transport 20)
- IFT56 (intraflagellar transport 56)
- INPPL1 (inositol polyphosphate phosphatase like 1)
- ITGA5 (integrin subunit alpha 5)
- KIAA0232 (KIAA0232)
- KIF13B (kinesin family member 13B)
- KLHL26 (kelch like family member 26)
- LAMA3 (laminin subunit alpha 3)
- LINC00115 (long independently transcribed non-coding RNA 115)
- LINC00339 (long independently transcribed non-coding RNA 339)
- LOC202181
- LOC730101 (uncharacterized LOC730101)
- LRIG1 (leucine rich repeats and immunoglobulin like domains 1)
- MAFB (MAF bZIP transcription factor B)
- MANBA (mannosidase beta)
- MCM3 (minichromosome maintenance complex component 3)
- MEIS2 (Meis homeobox 2)
- MKS1 (MKS transition zone complex subunit 1)
- MOAP1 (modulator of apoptosis 1)
- MOCS3 (molybdenum cofactor synthesis 3)
- MRPL52 (mitochondrial ribosomal protein L52)
- NAGPA (N-acetylglucosamine-1-phosphodiester alpha-N-acetylglucosaminidase)
- NBAS (NBAS subunit of NRZ tethering complex)
- OLFML3 (olfactomedin like 3)
- PAFAH1B2 (platelet activating factor acetylhydrolase 1b catalytic subunit 2)
- POLR2J2 (RNA polymerase II subunit J2)
- PPP4R3B (protein phosphatase 4 regulatory subunit 3B)
- PRAF2 (PRA1 domain family member 2)
- PROS1 (protein S)
- PRPF38B (pre-mRNA processing factor 38B)
- PTCD2 (pentatricopeptide repeat domain 2)
- RAD51D (RAD51 paralog D)
- RFTN1 (raftlin, lipid raft linker 1)
- RIBC2 (RIB43A domain with coiled-coils 2)
- RIPK1 (receptor interacting serine/threonine kinase 1)
- RNF113A (ring finger protein 113A)
- RP2 (RP2 activator of ARL3 GTPase)
- RPAIN (RPA interacting protein)
- RPRD2 (regulation of nuclear pre-mRNA domain containing 2)
- RWDD2A (RWD domain containing 2A)
- SCD5 (stearoyl-CoA desaturase 5)
- SLC2A8 (solute carrier family 2 member 8)
- SNHG20 (small nucleolar RNA host gene 20)
- SNHG3 (small nucleolar RNA host gene 3)
- SNIP1 (Smad nuclear interacting protein 1)
- SNUPN (snurportin 1)
- STBD1 (starch binding domain 1)
- SYTL2 (synaptotagmin like 2)
- TAF15 (TATA-box binding protein associated factor 15)
- TEDC2 (tubulin epsilon and delta complex 2)
- TGFBI (transforming growth factor beta induced)
- TM7SF3 (transmembrane 7 superfamily member 3)
- TMC7 (transmembrane channel like 7)
- TRIM52 (tripartite motif containing 52)
- TTC17 (tetratricopeptide repeat domain 17)
- TXNL4B (thioredoxin like 4B)
- UBIAD1 (UbiA prenyltransferase domain containing 1)
- USP18 (ubiquitin specific peptidase 18)
- WDR46 (WD repeat domain 46)
- ZNF184 (zinc finger protein 184)
- ZNF211 (zinc finger protein 211)
- ZNF266 (zinc finger protein 266)
- ZNF443 (zinc finger protein 443)
- ZNF573 (zinc finger protein 573)
- ZNF586 (zinc finger protein 586)
- ZNF675 (zinc finger protein 675)
